# cefmetazole-6086

Organism: Homo sapiens
Source: Harmonizome dataset CMAP Signatures of Differentially Expressed Genes for Small Molecules
Set type: small molecule perturbation
Association: gene-small molecule associations by differential expression of gene following small molecule perturbation
Measurement: gene expression by microarray

Increased expression (97):
MUC3B, MXRA5, NOP16, PKD1L1-AS1, CD2, ALOX12B, TTC38, JPH3, CXCR4, SLC17A7, DSC3, MFSD6, SLC39A9, BICDL1, CERS4, ST6GAL1, RPH3A, FBXW10B, PAK4, OR52A1, PAX5, C19orf73, AP4S1, GPR39, ADORA1,
NF1, FGFBP1, TUBA4B, HOXA10, TCL6, GM2A, S100A8, HTR1F, WNT6, CEMP1, HLA-DQB2, MAP4K1, RPS6KA6, TMPRSS15, LEF1, VIPR1, DPYSL4, RASSF4, CD34, MTRF1L, FXYD2, PRMT2IP, CAMK2B, L3MBTL1, LAMC3,
MAP2K7, TCF12, DSCR4, CSF2RA, SPTAN1, HEY2, BCL2L10, H2BC13, DVL3, FAM30A, NUDT11, COL4A2, TGM2, ADAMDEC1, FBXO2, LDB3, ECM1, ZNF76, ACAA2, AP4E1, SYT5, GRAP, DUSP1, TDRD12, GGA3,
CYP2A6, ACTA1, COL4A1, AGT, GSK3A, DEPP1, KLF12, RNF122, UCP1, LRRC23, PCDHB6, RPL35A, KIR2DL2, ELOVL5, DGKQ, KIAA1654, CLCN6, WASL, CSF1, PEX14, EMCN, SLC11A1

Decreased expression (100):
- ACSL4 (acyl-CoA synthetase long chain family member 4)
- ATP8B2 (ATPase phospholipid transporting 8B2)
- BAHD1 (bromo adjacent homology domain containing 1)
- BMP10 (bone morphogenetic protein 10)
- C3orf18 (chromosome 3 open reading frame 18)
- CA5BP1 (carbonic anhydrase 5B pseudogene 1)
- CD82 (CD82 molecule)
- CEP170B (centrosomal protein 170B)
- CHRNA6 (cholinergic receptor nicotinic alpha 6 subunit)
- CHRNB2 (cholinergic receptor nicotinic beta 2 subunit)
- CHST11 (carbohydrate sulfotransferase 11)
- CHST12 (carbohydrate sulfotransferase 12)
- CIDEB (cell death inducing DFFA like effector b)
- CLCF1 (cardiotrophin like cytokine factor 1)
- CSF1R (colony stimulating factor 1 receptor)
- CYP1A1 (cytochrome P450 family 1 subfamily A member 1)
- DNAJA4 (DnaJ heat shock protein family (Hsp40) member A4)
- EDAR (ectodysplasin A receptor)
- F3 (coagulation factor III, tissue factor)
- FGD1 (FYVE, RhoGEF and PH domain containing 1)
- FGL1 (fibrinogen like 1)
- FILIP1L (filamin A interacting protein 1 like)
- FMOD (fibromodulin)
- FOSL1 (FOS like 1, AP-1 transcription factor subunit)
- GABRB2 (gamma-aminobutyric acid type A receptor subunit beta2)
- GLS2 (glutaminase 2)
- GRAMD1C (GRAM domain containing 1C)
- H2AC18 (H2A clustered histone 18)
- HDAC11 (histone deacetylase 11)
- HDAC5 (histone deacetylase 5)
- HERC3 (HECT and RLD domain containing E3 ubiquitin protein ligase 3)
- HOXC10 (homeobox C10)
- HS3ST3A1 (heparan sulfate-glucosamine 3-sulfotransferase 3A1)
- IDI2-AS1 (IDI2 antisense RNA 1)
- IFI35 (interferon induced protein 35)
- INPP1 (inositol polyphosphate-1-phosphatase)
- ITIH2 (inter-alpha-trypsin inhibitor heavy chain 2)
- KIR2DS1 (killer cell immunoglobulin like receptor, two Ig domains and short cytoplasmic tail 1)
- KYAT1 (kynurenine aminotransferase 1)
- LOC202181
- LOC390998
- LRIG1 (leucine rich repeats and immunoglobulin like domains 1)
- LRP5L (LDL receptor related protein 5 like (pseudogene))
- LRRC37A3 (leucine rich repeat containing 37 member A3)
- LTBP2 (latent transforming growth factor beta binding protein 2)
- LZTS3 (leucine zipper tumor suppressor family member 3)
- MAGEF1 (MAGE family member F1)
- MEFV (MEFV innate immunity regulator, pyrin)
- MSI1 (musashi RNA binding protein 1)
- MUL1 (mitochondrial E3 ubiquitin protein ligase 1)
- MYL5 (myosin light chain 5)
- MYLK (myosin light chain kinase)
- NECTIN3 (nectin cell adhesion molecule 3)
- NPFFR1 (neuropeptide FF receptor 1)
- NRSN2 (neurensin 2)
- OLFML2A (olfactomedin like 2A)
- OR7E156P (olfactory receptor family 7 subfamily E member 156 pseudogene)
- PCDHA9 (protocadherin alpha 9)
- PDE6B (phosphodiesterase 6B)
- PDK4 (pyruvate dehydrogenase kinase 4)
- PDPR (pyruvate dehydrogenase phosphatase regulatory subunit)
- PGPEP1 (pyroglutamyl-peptidase I)
- PHC1 (polyhomeotic homolog 1)
- PHLPP1 (PH domain and leucine rich repeat protein phosphatase 1)
- PMCHL1 (pro-melanin concentrating hormone like 1 (pseudogene))
- POMT2 (protein O-mannosyltransferase 2)
- PPP1R14D (protein phosphatase 1 regulatory inhibitor subunit 14D)
- PREX2 (phosphatidylinositol-3,4,5-trisphosphate dependent Rac exchange factor 2)
- PRPH (peripherin)
- PTPRCAP (protein tyrosine phosphatase receptor type C associated protein)
- RAD54L2 (RAD54 like 2)
- RASSF8 (Ras association domain family member 8)
- REPS2 (RALBP1 associated Eps domain containing 2)
- RFXAP (regulatory factor X associated protein)
- SCN1B (sodium voltage-gated channel beta subunit 1)
- SEMA4D (semaphorin 4D)
- SEMA6D (semaphorin 6D)
- SERPINA5 (serpin family A member 5)
- SLC6A20 (solute carrier family 6 member 20)
- SLC8B1 (solute carrier family 8 member B1)
- SLPI (secretory leukocyte peptidase inhibitor)
- SNUPN (snurportin 1)
- TAB1 (TGF-beta activated kinase 1 (MAP3K7) binding protein 1)
- TAOK1 (TAO kinase 1)
- TFF2 (trefoil factor 2)
- TMCC2 (transmembrane and coiled-coil domain family 2)
- TMEM158 (transmembrane protein 158)
- TMLHE (trimethyllysine hydroxylase, epsilon)
- TRAIP (TRAF interacting protein)
- TRAPPC14 (trafficking protein particle complex subunit 14)
- UNC119 (unc-119 lipid binding chaperone)
- VEGFB (vascular endothelial growth factor B)
- VGF (VGF nerve growth factor inducible)
- WFDC2 (WAP four-disulfide core domain 2)
- XRCC1 (X-ray repair cross complementing 1)
- XRCC3 (X-ray repair cross complementing 3)
- ZMAT5 (zinc finger matrin-type 5)
- ZNF286A (zinc finger protein 286A)
- ZNF480 (zinc finger protein 480)
- ZNF606 (zinc finger protein 606)
